Gene list: GAL3ST3
Organism: Homo sapiens
Source: Harmonizome dataset CM4AI KOLF21J CRISPRi Gene Perturbation Atlas
Set type: gene perturbation
Association: gene-gene perturbation associations by differential expression of gene A following perturbation of gene B
Measurement: gene expression by RNA-seq
galactose-3-O-sulfotransferase 3. This gene encodes a member of the galactose-3-O-sulfotransferase protein family. The product of this gene catalyzes sulfonation by transferring a sulfate group to the 3' position of galactose in N-acetyllactosamine in both type 2 (Gal-beta-1-4GlcNAc-R) oligosaccharides and core-2-branched O-glycans, but not on type 1 or core-1-branched structures. This gene, which has also been referred to as GAL3ST2, is different from the GAL3ST2 gene located on chromosome 2 that encodes a related enzyme with distinct tissue distribution and substrate specificities, compared to galactose-3-O-sulfotransferase 3. [provided by RefSeq, Jul 2008] (NCBI Entrez Gene Database, 89792)

Increased expression (255):
IFIT2, NR1H4, SLC6A2, CARD18, DUXB, ALOX15, CD19, CRB1, UGT1A7, GLUD2, HORMAD1, DEGS2, PARP3, PDE6A, KLHL31, PCDHA3, IL36G, ERAS, TBX20, SLC22A14, FER1L6, TMPRSS11F, IL4I1, LY86, ZACN,
DSG3, PDE7B, OC90, SHE, NPIPA2, MISP, HBM, CRYGN, B3GNT9, ATOH1, TAS2R19, HMX3, C2orf78, KCNE2, KCNE1, FETUB, GYPE, PLXNB3, GPR21, FAM221B, GSG1, B3GALT2, CACNG1, GNAT3, HCST,
UBA7, ABCA4, ARL5C, DRC5, ACER1, ELOVL3, SMLR1, IFIT1B, SMPX, MYEOV, LY6K, ARMCX5-GPRASP2, GATA3, PRDM7, C4orf50, CAPN9, FKBP6, TEX53, THSD8, NOTCH2NLB, IFT70B, MEIOSIN, CPLANE2, PIERCE2, DEPP1,
SELP, SLC7A14, PROP1, SYT15, LTB, GZMM, LRTM3, NPIPB9, TMEM235, NR1I3, AMHR2, MEOX2, OR6C4, TRIM67, PTGDR2, VIT, APOBEC4, KCNT1, DLK1, GDF7, GPR83, PABPC1L2B, FAM131C, SAMD11, IL1R1,
UTS2, BARX1, S100G, CCR9, LTBP2, WFDC1, ANKRD33, ABCA12, CMPK2, SLC52A1, AMH, ANKRD53, CLEC9A, GH1, FGF17, GPBAR1, IP6K3, SLC51B, PGR, FOXP3, LYPD2, IL10RA, TMIGD2, EPHA5, LY96,
AQP7, THTPA, TDRD10, TMEM132E, CCL25, MAGEA2B, NIPAL4, CYS1, AGXT2, CHRFAM7A, SERPINA5, SCGB1A1, VWA7, TRIM29, CFAP47, SIRPG, LRRC38, CLCNKA, THEM5, GREM1, CYSRT1, DSPP, PPP1R3G, MSANTD1, ANGPTL6,
MMP12, SPINT4, KCNK15, KIF19, ICAM5, RNASE9, RAMP3, NWD1, ART4, C22orf31, BOLA2, DDI1, RIIAD1, PMCH, AGBL1, NPY2R, TGM7, CLEC18A, ATP6V0D2, H2BC14, LIMD1, ATAT1, ICAM1, KCNIP2, ZNF804A,
TRPV6, LRRC75A, KMO, AIDA, CDADC1, ERVMER34-1, RBM25, KLHL18, DEMA1, TAMALIN, PLS1, ETFDH, LRRC8A, BTBD3, VAV2, MTFR2, TMEM265, VASH1, LAMC3, MEGF10, HS6ST3, JAK3, ASXL3, PLEC, DAG1,
SLC6A3, MRPL42, PUS1, AGO3, LCORL, AP1S2, NCR1, ADO, GLG1, ALDH6A1, PHF2, RCOR2, TUFT1, MUL1, GCK, PDE1B, ELF1, SLITRK1, FANCM, VCPIP1, CEP57, GPATCH1, PI4K2B, ERLEC1, NCOR2,
VRTN, SUZ12, PBLD, TMEM170A, CPEB3, GLMN, MCMBP, BACE2, ZNF280B, DENND5A, GON7, PDP2, ARL6IP5, CSMD2, SPAG1, AURKB, WNT3, ZNF236, KIAA1549L, EEF1AKMT4, RPS6KA1, CPAMD8, CEACAM19, PITPNM2, NFIB,
TSPAN14, ABHD1, MAPK10, SOCS4, NFE2L2

Decreased expression (100):
RBPJL, IL6R, STAR, DAPL1, UAP1L1, FPGT, ADAMTS18, SGCZ, PCDHGA12, HEY1, DENND6B, PAG1, IER5L, DOK7, ZNF534, CFAP53, GNRH1, PNLDC1, LEF1, NWD2, ANKRD63, F11, AOC2, ADGRE3, FCGR2A,
FGF16, WNT4, RIBC2, H4C12, FCRL5, FIBIN, KCNRG, IRF8, RIN3, AIMP1, STYK1, SHISA6, CFAP91, KLRB1, IFT46, PCNX2, FBXO36, PACS1, OGN, CENPB, DNMBP, DYRK2, POU5F1, DNAH11, RAB3C,
SRRM2, ALG2, TXNRD2, DHRS3, KDM2B, H3C6, DAPK1, RTTN, ATRX, SPATA12, SPIDR, DIAPH2, EIF4B, ZNF277, PANX2, PCDHB15, EPN3, ALK, PPP1R9B, PCDH17, STX2, EMILIN3, UTP23, DSEL, SNAP23,
VEGFD, MRAP, CDNF, KIFC2, GTPBP10, THOC6, SERTAD4, INPP5J, GAL3ST3, INHBE, TNFRSF25, ZNF75A, C1R, LYSMD1, POP7, KANK2, ZNF827, MTMR8, DDIT4, PHF10, SGMS1, MVK, RPL7L1, LRIG1, GEMIN8
